Organism: Homo sapiens
Source: Enrichr library LINCS L1000 Chem Pert
Set type: genes differentially expressed after treatment with a drug or compound
Resource: https://clue.io/

Up-regulated or higher (131):
- ABR (ABR activator of RhoGEF and GTPase)
- ADAMTS7 (ADAM metallopeptidase with thrombospondin type 1 motif 7)
- ADCYAP1 (adenylate cyclase activating polypeptide 1)
- ADH5 (alcohol dehydrogenase 5 (class III), chi polypeptide)
- AFF1 (ALF transcription elongation factor 1)
- AK2 (adenylate kinase 2)
- AKR1C2 (aldo-keto reductase family 1 member C2)
- ALDH3A1 (aldehyde dehydrogenase 3 family member A1)
- ALDH7A1 (aldehyde dehydrogenase 7 family member A1)
- ALG12 (ALG12 alpha-1,6-mannosyltransferase)
- ANP32A (acidic nuclear phosphoprotein 32 family member A)
- ANP32E (acidic nuclear phosphoprotein 32 family member E)
- APOE (apolipoprotein E)
- AQP1 (aquaporin 1 (Colton blood group))
- ARHGAP12 (Rho GTPase activating protein 12)
- ARID5B (AT-rich interaction domain 5B)
- ARMC1 (armadillo repeat containing 1)
- ASRGL1 (asparaginase and isoaspartyl peptidase 1)
- ATXN10 (ataxin 10)
- AURKB (aurora kinase B)
- BAP1 (BRCA1 associated deubiquitinase 1)
- BICRAL (BICRA like chromatin remodeling complex associated protein)
- BTF3P11 (basic transcription factor 3 pseudogene 11)
- C5 (complement C5)
- CACNB2 (calcium voltage-gated channel auxiliary subunit beta 2)
- CALM3 (calmodulin 3)
- CAP1 (cyclase associated actin cytoskeleton regulatory protein 1)
- CAPG (capping actin protein, gelsolin like)
- CAPN10 (calpain 10)
- CBLL1 (Cbl proto-oncogene like 1)
- CCDC30 (coiled-coil domain containing 30)
- CCDC91 (coiled-coil domain containing 91)
- CCL25 (C-C motif chemokine ligand 25)
- CCR9 (C-C motif chemokine receptor 9)
- CDC45 (cell division cycle 45)
- CDC5L (cell division cycle 5 like)
- CDH3 (cadherin 3)
- CEP170 (centrosomal protein 170)
- CEP76 (centrosomal protein 76)
- CHEK1 (checkpoint kinase 1)
- CHMP4A (charged multivesicular body protein 4A)
- CMAS (cytidine monophosphate N-acetylneuraminic acid synthetase)
- COL1A1 (collagen type I alpha 1 chain)
- CPD (carboxypeptidase D)
- CTBP2 (C-terminal binding protein 2)
- DAP (death associated protein)
- DAPK1 (death associated protein kinase 1)
- DCAF10 (DDB1 and CUL4 associated factor 10)
- DCAF6 (DDB1 and CUL4 associated factor 6)
- DDX18 (DEAD-box helicase 18)
- DECR2 (2,4-dienoyl-CoA reductase 2)
- DLGAP4 (DLG associated protein 4)
- DNMT3L (DNA methyltransferase 3 like)
- DSG2 (desmoglein 2)
- DTNB (dystrobrevin beta)
- EDA (ectodysplasin A)
- EI24 (EI24 autophagy associated transmembrane protein)
- ENDOU (endonuclease, poly(U) specific)
- ENTREP3 (endosomal transmembrane epsin interactor 3)
- EP400 (E1A binding protein p400)
- EPOR (erythropoietin receptor)
- ERG (ETS transcription factor ERG)
- FBXO11 (F-box protein 11)
- FOXC2 (forkhead box C2)
- FOXRED2 (FAD dependent oxidoreductase domain containing 2)
- GPC4 (glypican 4)
- GRIK1 (glutamate ionotropic receptor kainate type subunit 1)
- GTF2H2B (general transcription factor IIH subunit 2B (pseudogene))
- GUF1 (GTP binding elongation factor GUF1)
- HAUS5 (HAUS augmin like complex subunit 5)
- HECW1 (HECT, C2 and WW domain containing E3 ubiquitin protein ligase 1)
- HEMK1 (HemK methyltransferase 1, mitochondrial release factors N(5)-glutamine)
- HIGD2A (HIG1 hypoxia inducible domain family member 2A)
- HNF4G (hepatocyte nuclear factor 4 gamma)
- HSD17B11 (hydroxysteroid 17-beta dehydrogenase 11)
- HSPA1L (heat shock protein family A (Hsp70) member 1 like)
- IFNGR1 (interferon gamma receptor 1)
- IGHM (immunoglobulin heavy constant mu)
- ITGB1BP1 (integrin subunit beta 1 binding protein 1)
- JPT2 (Jupiter microtubule associated homolog 2)
- KCNK5 (potassium two pore domain channel subfamily K member 5)
- KIAA0894
- KRT5 (keratin 5)
- LAP3 (leucine aminopeptidase 3)
- MLEC (malectin)
- MNAT1 (MNAT1 component of CDK activating kinase)
- NABP1 (nucleic acid binding protein 1)
- NAXD (NAD(P)HX dehydratase)
- NOSIP (nitric oxide synthase interacting protein)
- NOTCH1 (notch receptor 1)
- NPHP4 (nephrocystin 4)
- NPR1 (natriuretic peptide receptor 1)
- NR0B1 (nuclear receptor subfamily 0 group B member 1)
- NR0B2 (nuclear receptor subfamily 0 group B member 2)
- NR3C1 (nuclear receptor subfamily 3 group C member 1)
- OAT (ornithine aminotransferase)
- ODR4 (odr-4 GPCR localization factor homolog)
- P4HA2 (prolyl 4-hydroxylase subunit alpha 2)
- PAX4 (paired box 4)
- PCNX1 (pecanex 1)
- PHKB (phosphorylase kinase regulatory subunit beta)
- PLCE1 (phospholipase C epsilon 1)
- PNP (purine nucleoside phosphorylase)
- PPFIBP1 (PPFIB scaffold protein 1)
- PPP1R14B (protein phosphatase 1 regulatory inhibitor subunit 14B)
- PRAMEF11 (PRAME family member 11)
- PRKAG2 (protein kinase AMP-activated non-catalytic subunit gamma 2)
- PRP4K (pre-mRNA processing factor kinase PRP4K)
- PRPF40A (pre-mRNA processing factor 40A)
- PTK2B (protein tyrosine kinase 2 beta)
- RAD50 (RAD50 double strand break repair protein)
- RETSAT (retinol saturase)
- RPAIN (RPA interacting protein)
- RPL28 (ribosomal protein L28)
- SIGLEC8 (sialic acid binding Ig like lectin 8)
- SLC27A3 (solute carrier family 27 member 3)
- SMC1A (structural maintenance of chromosomes 1A)
- SMNDC1 (survival motor neuron domain containing 1)
- SYK (spleen associated tyrosine kinase)
- TAF1A (TATA-box binding protein associated factor, RNA polymerase I subunit A)
- TANC2 (tetratricopeptide repeat, ankyrin repeat and coiled-coil containing 2)
- TBC1D1 (TBC1 domain family member 1)
- TG (thyroglobulin)
- TGFB2 (transforming growth factor beta 2)
- TMEM156 (transmembrane protein 156)
- TRAPPC3 (trafficking protein particle complex subunit 3)
- TRMO (tRNA methyltransferase O)
- UBQLN2 (ubiquilin 2)
- UNC93B1 (unc-93B1 regulator of TLR signaling)
- ZNF148 (zinc finger protein 148)
- ZNF512B (zinc finger protein 512B)

Down-regulated or lower (179):
TGFBR2 TMEM230 COL4A6 FOLH1 GML BCLAF1 APAF1 GFI1B CSGALNACT2 CES3 ARHGAP26 GPATCH3 ABHD5 BGN ALX4 ACTB CRK BCL7A EGFR CAPNS1 ASF1A PLA2G15 CASP3 NTRK2 PAFAH1B3
DAXX AP4S1 CDC6 ABCD1 C19orf53 AASDHPPT CFAP410 GUCY1A2 ATP2C1 RPL23AP7 CDC25A GCAT GK TFDP1 SHC1 SACK1E ASB1 ACTR5 FGFR1 CHST3 FLJ11292 GPX7 CABP1 FAM222B ATP5MG
C22orf31 TOR1A FXR2 NIBAN1 PPP1R13B DCAKD BCAR3 CALR ACSBG1 ADCY1 CDH18 PPIG GABPB1 CD47 NPRL3 CAPRIN1 KIF14 TMCO1 ADO ALAD ACOT7 HADHB ZMYM2 DNPH1 ARNT
GARNL3 KCNN2 EGFL6 CHI3L1 FXYD3 KIFBP HLA-DRA ADGRB3 ARHGEF2 FLAD1 EML3 ARL1 GMIP EXT2 FGFR3 DAG1 ATP8B4 STAT5B CRB1 COPB2 EBP HAMP CNTLN FERMT2 CLTCL1
POU4F3 HES1 ST6GALNAC2 CHL1 NUMA1 ARID1A GHR ELMO1 APPBP2 CDC14A CYTL1 CALML5 HFE ADRB2 MAPKAPK5 ATXN7L1 RAB27A SLC2A6 CYP1A1 DNAH3 ZC2HC1C ADGRE3 POP4 GRN COPE
RAC2 FAM149B1 CACNB1 EVA1B ANXA3 EDDM3B WDR83OS AMH DNAJC1 ESRRA LRRC41 CPSF7 FDFT1 DLD ADD3 ARMCX5 CAPRIN2 ATP5MJ LAMP5 NALF2 ADH5 AMD1 PPP1R7 RUVBL1 BMP1
GTF2H5 H2BC9 PIGB POU4F2 COL10A1 BTN3A1 GNB3 CCNC DUSP3 H2AZ2 AGBL5 MELK COX5B CDC123 SATB1 DYNLL1 EXOC2 CASK C2 ADCY2 IKBKE OXCT1 GNPDA1 DEGS1 DCAF8
CADM4 CALCRL EPHA4 DPY19L2P2

Set: CPC006 A375 24H-imd 0354-10.0
